Organism: Mus musculus
Source: Enrichr library RNAseq Automatic GEO Signatures Mouse
Set type: genes differentially expressed between conditions of a GEO RNA-seq study

Up-regulated or higher (250):
Fblim1, Gm10275, Steap1, Vim, Lgals1, Krt18, Cxcl17, Vat1, Apobec3, Ccn1, Ctsd, Paqr5, Plpp2, Ctps1, Sbno2, Akr1b8, Lamc2, Lgals3, Gsta1, Flot1, Litaf, Spc25, Capza1, Slc34a2, Tubb2b,
Nfkb2, Psat1, Acsl4, Acat3, Anxa2, Tnfrsf12a, Tnfrsf23, Esyt1, Sema3c, Klf6, Plp2, Asns, Icam1, Smpdl3b, Nqo1, Mvp, Dok4, Anxa4, S100a11, Pold4, Rcn1, Aen, Arg2, Tubb5, Slc48a1,
Ercc1, Sh3tc2, Plpp5, Cdkn1a, Flna, Steap2, Btg1, Ttll7, Il34, Rtn4, Havcr1, Ehd2, Fga, RP24-560O24.2, Ptrh1, Capg, Adamts1, Tpm3, Cd68, Cnih4, Cdc42se2, Efhd2, Clic1, Plac8, Bak1,
Gadd45a, Fgb, Sh3bgrl3, Gm10375, Jpt2, Tpm4, Shisa4, Cd14, Susd1, Crybg2, 2010003K11Rik, Serpinb9, S100a10, Serpina7, Sox9, Pdlim7, Sytl2, Ifngr2, Rap2b, Tagln, Aldh1a2, Txnrd1, Plekho1, Atf3, Cstb,
Mapk4, Cd24a, Clcf1, Hspb1, Bag2, Tspan8, Lrp8, Cldn4, Tsc22d1, Aldh1a1, Egr2, Vgf, Rgs2, Spcs3, Adm, Serpinb6a, Clu, Rbpms, Vasp, Spp1, Blvrb, Tfrc, Golm1, Xdh, Crlf1,
Nek6, Tmbim1, Wfdc2, Epha2, Pvr, Gbe1, Tpm1, Aldh1a7, Sfn, Sting1, Tnfrsf1a, Tinagl1, Niban1, Fgg, B4galnt1, Tes, Stat3, Pgd, Ybx3, Slco2a1, Plaur, Srxn1, Slc16a1, Ca13, Fosl2,
G6pdx, Tuba1a, Vmn1r-ps128, Lrrfip2, Tax1bp3, Muc1, Capn2, F2rl1, Cldn1, Socs3, Tacstd2, Osmr, Ncs1, Cbr1, Vopp1, Myc, Mrpl33, Cd9, Cldn7, Slc25a24, Tubb6, Maff, Rras2, Ucp2, Mthfd1l,
Anxa3, Dcdc2a, Flnc, Rbp4, C3, Ier5, Rras, Slc12a4, Hmox1, Pea15a, Atf5, Them6, Fosl1, Ckap4, Slc2a1, Ppp1r14b, Golt1b, Krt8, Gm15280, Eif4ebp1, Phlda3, Nipsnap3b, Smox, Slc16a6, 1700001F09Rik,
Lrg1, Tmsb10, Actn1, Ampd3, Krt20, Fndc4, Hfe, Gjb4, Tuba1b, Dynll1, Tuba1c, S100a6, Ralb, Acsl5, Klf4, Myof, Arl4c, Gprc5a, Lcn2, Banf1, Nkain1, Ywhah, Ran, Plin2, Tmem43,
Rhob, Cbr3, Cd44, Lrrc59, Tubb2a, Zfp36l1, Chrnb1, Serpine1, Kctd1, Ptp4a1, Arpc1b, 2200002D01Rik, Vtcn1, Mgst1, Dusp5, Gsta5, Timp1, Hmga1, Gdf15, Pgm1, Slc6a9, Cd151, Sdc1, Dusp8, Maoa

Down-regulated or lower (250):
4833439L19Rik, Aadac, Aadat, Abat, Abca13, Abhd14a, Abhd14b, Abhd3, Acad12, Acadm, Acadsb, Acat1, Ace, Acmsd, Acox3, Acsm2, Acsm3, Acsm5, Acss1, Acss2, Adhfe1, Afm, Agps, Agxt2, Ahcyl2,
Ak4, Akr1c14, Akr1c21, Akr1d1, Aldh4a1, Aldh5a1, Aldh6a1, Amacr, Ankrd13c, Dao, Apeh, Apom, Aqp1, Aqp11, Arl6ip1, Arsg, Asl, Aspdh, Ass1, Atp4a, Bcas3, Bcat2, Bckdha, Bco2, Bdh1,
Bdh2, Bkgd, Bphl, Bsnd, C1qtnf3, Ca14, Calml4, Cbs, Ccpg1, Cela1, Ces1d, Ces1e, Cideb, Ckb, Clec2h, Cltrn, Cmbl, Cndp1, Cndp2, Coq8a, Cpne4, Csad, Csf1r, Scp2, Ctdspl,
Ctsf, Cyp27a1, Cyp2d26, Cyp2e1, Cyp2j11, Cyp2j5, Cyp51, Cyp7b1, D3Ertd751e, Dcaf8, Dcxr, Ddt, Dhfr, Dhrs3, Dhtkd1, Dmgdh, Dnajc12, Dpep1, Dpp7, Eci3, Egf, Evc, F13b, Fads2, Fam107a,
Fam151a, Fggy, Fmo2, Fmo5, Folr1, Rufy3, Gabarapl1, Galm, Galnt11, Gas2, Gatd3a, Gatm, Gcdh, Gcnt1, Gk, Glb1l, Gm11992, Gpc4, Gpx6, Gstk1, H2-Aa, H2-Ab1, H2-Eb1, Haao, Hao2,
Herc4, Hsd3b2, Hykk, Idh2, Ift122, Inmt, Isoc2a, Ivd, Kl, Kmo, Lactb2, Lrrc66, Lrrk2, Lypla1, Macrod2, Mccc1, Mccc2, Mcur1, Mdh1, Mdk, Mep1a, Mep1b, Mettl27, Mfsd1, Mgat3,
Miox, Mme, Mmut, Mpped1, Mpv17l, Myo5a, Napsa, Nat8f1, Ndrg2, Nepn, Nit2, Nnt, Nxpe3, Oxct1, Pah, Papss2, Pbld2, Pcca, Pcyt2, Pde4c, Pde6a, Pdk2, Pecr, Pfn3, Pgap6,
Pink1, Pipox, Pm20d1, Ppp1r1a, Ppp1r1b, Prodh2, Pvalb, Pyroxd2, Rab11fip3, Rhcg, Rnf167, Sardh, Scd1, Scrn3, Sec14l3, Sectm1b, Sfxn2, Sirt3, Slc12a1, Slc16a2, Slc18a1, Slc22a13, Slc22a17, Slc22a19, Slc22a2,
Slc22a22, Slc22a28, Slc22a30, Slc22a7, Slc22a8, Slc25a21, Slc26a1, Slc34a1, Slc34a3, Slc39a8, Slc3a1, Slc46a3, Slc5a2, Slc5a8, Slc67a1, Slc6a20b, Slc7a13, Slc7a7, Slc7a9, Slc9a8, Slc9d1, Slco4c1, Smarca2, Smim24, Smpdl3a,
Snx29, Sod2, Sord, Spp2, Stab2, Susd2, Thnsl2, Tln2, Tmem140, Tmem86a, Tmt1a, Tmt1a2, Tpk1, Trim7, Ttc36, Ugt3a1, Ugt3a2, Upb1, Uroc1, Usp2, Vps8, Vwa1, Wfdc15b, Xylb, Zmynd10

Gene list: Sox9 Stress-Responsive Vgf Tubular GSE153625 3
Study: GSE153625
